# Rociletinib

Organism: Homo sapiens
Source: Enrichr library LINCS L1000 Chem Pert Consensus Sigs
Set type: genes differentially expressed after treatment with a drug or compound
Resource: https://maayanlab.cloud/sigcom-lincs/#/Download

Up-regulated or higher (248):
GCH1, OLFML3, RRAS2, IFI27, ACAA2, PLEKHA5, HAUS2, MME, ADGRL2, HBP1, INSR, PPL, SFRP4, EGR2, ELF3, EMP1, RRAGC, SERPINF1, AKR1B10, CXCL12, OPHN1, CEACAM5, C1R, MT1HL1, CCN2,
TRPS1, PTPRN2, PON2, COL5A2, GABRP, MT1F, HSD17B2, CHST15, MAPRE2, DNAJA3, AHNAK2, GPR137B, NPIPB3, MUC5B, SEMA5A, C1S, SPRR3, TOP2A, ASPN, MT1G, IL1R1, SRPX2, CD93, CAST, AEBP1,
GSPT2, PDGFRA, ASXL2, CDK1, PDGFRL, PTGER4, DHFR, HEY1, AMIGO2, FN1, MOXD1, WEE1, DCN, BEX1, MFAP5, PTCH1, GNG11, XPO7, GPX2, THBS1, GREM1, SEMA6A, CYB5A, GPNMB, MYH11,
RGS5, HSPA2, ZNF721, CRABP1, TRIM29, TP53I3, BACH2, MATN2, VLDLR, FMOD, ACTA2, KRT15, ADH1B, ENPP1, CDO1, FABP4, ATP1A2, ISG20, CLCA4, TIMP3, POU2AF1, MT2A, PDGFD, CDH1, CEACAM7,
FXYD3, LAMP5, PPP1R16B, ELF1, PTPRM, FHL1, DMTF1, SWAP70, TMEM176B, BBX, INA, MMP2, PIK3C2B, ADIRF, ERAP1, G0S2, ECM2, FCGBP, VAMP1, ADH1C, UBE2C, AREG, OAT, ARHGAP32, TMEM47,
ACKR3, NT5C2, SPP1, MMP9, SLC2A10, MPDZ, PDGFRB, PLS3, SYNE2, RAP2A, OPN3, PCOLCE, COLEC11, CDC25B, CCL19, MT1X, STON1, PDIA6, MUC2, MUC5AC, TMPRSS4, AKR1C2, ECM1, COL14A1, BCAS1,
JADE2, HYOU1, C7, ARNT2, MTHFD1, AHCY, TSC22D3, THBS2, LUM, S100A8, ROBO1, ATP8B1, MMP7, KRT23, PCLAF, SDC1, CEACAM6, MAGT1, COL3A1, SYBU, TMEM176A, P2RX5, MT1H, FBLN5, TOX,
FOXO1, COL6A3, CNDP2, TRIM22, STOM, S100P, TRAF5, NEBL, PCDH9, ASS1, ZNF217, TPBG, TCF7, DTX4, SPDEF, ID3, CPT1A, OPTN, UGT2B15, HPGD, HSD11B1, MARCKS, KLF2, SORBS1, VPS4B,
CCL21, S100A9, PSCA, INSIG1, MTUS1, PLCB4, ENPP2, EHD3, GOLGA8H, MKNK2, ADM, PSIP1, CHEK1, ABCA8, UCHL1, DDIT4, FGFR2, GPR143, PTGIS, NTRK2, TM4SF4, TWIST1, AGTR1, PRELP, CDKN1B,
SCGB2A1, PLTP, CPE, KRT5, CD79A, PIK3IP1, TLE4, CTSK, SGK1, NPY1R, ABLIM1, LPIN1, ANXA1, OLFML1, HPD, CXCL14, ZNF160, ZFP36L2, SSPN, PCK1, SVEP1, CCN1, MYH10

Down-regulated or lower (243):
SSX1, RAI14, CXCL1, GALNT3, SAC3D1, YRDC, NPR3, MEX3D, EFHD2, ALOX5AP, ADAM9, GLIPR1, HIC2, MAGEA3, KDELR3, ZBTB18, CASP10, EPPK1, KCTD5, TNNT1, CKAP4, SORT1, ABCF1, NXN, RBP1,
PPP1R14B, PRPF19, SFTPD, GRB10, MAGEA6, CDA, PIK3CA, COL4A5, PKM, PLPPR1, CDCP1, FOLR1, EHMT2, RAMP1, CCDC86, DUSP22, TNFRSF12A, RTN3, SERPINE2, NSMF, CXCL11, SLC25A4, GFAP, CDK2AP1, SNX10,
LMO4, CCR2, PRC1, PDAP1, NQO2, PEA15, TPRKB, MS4A3, STC1, ABCG1, BAD, ST6GALNAC5, GLO1, CAPG, PXN, DVL1, DYNLT1, TPSB2, WLS, GALE, RAB20, CXCL8, CXCL2, ACTC1, P3H2,
LRRC59, NES, EMX2, TES, HPCAL1, PSPH, KIF20A, MRPL2, DIRAS3, UBE2S, TMEM158, LIF, ATP8B4, GASK1B, MAGEB2, IL11, GATAD2A, NEUROD1, ODC1, OGFOD3, MEST, LIMCH1, GPM6A, SLC9D1, ENTR1,
KDELR2, KCTD12, NAA15, PITX2, LAPTM4B, DIRAS2, ESM1, RAD51C, TRIB2, PYCR1, CPVL, ARHGEF3, OAZ3, PODXL, ERBB4, PMM2, FABP6, RBX1, CEACAM8, KLHDC10, PTP4A1, EMP3, SORD, PGC, NETO2,
MICAL2, GNA11, SF3B5, RNASE6, TBC1D2, CLGN, SH2B3, ECI2, MAMLD1, FOSL1, TRAPPC3, FAM216A, ANXA3, AFP, PPP1R11, PCGF2, POP4, PRDX2, ATP2B4, CITED2, GSTA1, YME1L1, RNF167, TPSAB1, FAM117A,
HSPA4L, ADARB1, MAGEA12, FBXL5, CNN3, MEA1, NMU, ABITRAM, CAMK1, SVIL, PTGS1, NCF4, PLCB3, PTX3, ING2, SSR1, NACC2, UBE2E1, SLC1A3, WT1, CNPY3, TACC3, TLR4, SMTN, RAD23B,
ANPEP, NAV3, E2F2, CKB, RRS1, LGALS1, PIEZO1, MRPL12, AURKA, MRPL42, IFITM3, PRPF4, IDE, SCARA3, SELPLG, LSM4, KLK11, PDLIM4, LTF, CPA3, TGM2, HOXC10, GTF2A2, CPSF4, TGFB1,
NOP10, ANTXR1, GATA6, TPTE, NLRP2, TMEM14B, FIS1, ARL4A, BUB1B, DLK1, EGLN3, ALOX5, BAG2, HPSE, STAM, GTF2H4, PDGFC, CRLF1, MAPKAPK5, NPC2, UBE2N, G6PD, FCER1A, UBE2M, FGFR3,
HACD1, LYPD1, ATP5MF, ITGA6, SMARCA4, RNASE1, EREG, P4HA1, CXCL3, IFT57, PPFIA4, HGS, MDK, PLAAT1, ARL3, CCL20, GFPT1, FCGR2C
